BRD-K94991378_-666_HT29_6.0_h_10.0_um
Homo sapiens, Harmonizome dataset LINCS L1000 CMAP Signatures of Differentially Expressed Genes for Small Molecules

Set type: small molecule perturbation
Association: gene-small molecule associations by differential expression of gene following small molecule perturbation
Measurement: gene expression by L1000 assay

Increased expression (50):
- BEX4 (brain expressed X-linked 4)
- HERPUD1 (homocysteine inducible ER protein with ubiquitin like domain 1)
- HSPA1A (heat shock protein family A (Hsp70) member 1A)
- NR4A2 (nuclear receptor subfamily 4 group A member 2)
- GSTA1 (glutathione S-transferase alpha 1)
- JUN (Jun proto-oncogene, AP-1 transcription factor subunit)
- DACH1 (dachshund family transcription factor 1)
- BTG2 (BTG anti-proliferation factor 2)
- HLA-DQA1 (major histocompatibility complex, class II, DQ alpha 1)
- IL6ST (interleukin 6 cytokine family signal transducer)
- LDLR (low density lipoprotein receptor)
- HBB (hemoglobin subunit beta)
- TWIST1 (twist family bHLH transcription factor 1)
- TSC22D3 (TSC22 domain family member 3)
- WIPI1 (WD repeat domain, phosphoinositide interacting 1)
- KCNS3 (potassium voltage-gated channel modifier subfamily S member 3)
- HMGCS1 (3-hydroxy-3-methylglutaryl-CoA synthase 1)
- COL11A1 (collagen type XI alpha 1 chain)
- ATF3 (activating transcription factor 3)
- FHOD3 (formin homology 2 domain containing 3)
- INSIG1 (insulin induced gene 1)
- 1060P11.3
- IER5 (immediate early response 5)
- CEBPZ (CCAAT enhancer binding protein zeta)
- ALDH2 (aldehyde dehydrogenase 2 family member)
- HSPH1 (heat shock protein family H (Hsp110) member 1)
- PELI1 (pellino E3 ubiquitin protein ligase 1)
- SEC31A (SEC31 homolog A, COPII component)
- HSPA2 (heat shock protein family A (Hsp70) member 2)
- DNAJB1 (DnaJ heat shock protein family (Hsp40) member B1)
- RGS5 (regulator of G protein signaling 5)
- PDE4DIP (phosphodiesterase 4D interacting protein)
- CAST (calpastatin)
- DDIT4 (DNA damage inducible transcript 4)
- PPP1R15A (protein phosphatase 1 regulatory subunit 15A)
- G0S2 (G0/G1 switch 2)
- GAGE3
- ROBO1 (roundabout guidance receptor 1)
- MUC5B (mucin 5B, oligomeric mucus/gel-forming)
- FCER1A (Fc epsilon receptor Ia)
- CDKN1A (cyclin dependent kinase inhibitor 1A)
- HSPA6 (heat shock protein family A (Hsp70) member 6)
- DNAJB9 (DnaJ heat shock protein family (Hsp40) member B9)
- THBS2 (thrombospondin 2)
- GRK5 (G protein-coupled receptor kinase 5)
- SIK1 (salt inducible kinase 1)
- AQP3 (aquaporin 3 (Gill blood group))
- FADS1 (fatty acid desaturase 1)
- SLC1A4 (solute carrier family 1 member 4)
- SNAI2 (snail family transcriptional repressor 2)

Decreased expression (24):
PODXL, PLK1, CD81, HACD3, CYBA, ANP32A, CCNB2, HMG20B, CA2, CD24, BCL2L1, LAPTM4B, BSG, MMP7, HOXA10, PARP2, RNH1, CLDN3, UBE2S, PROM1, C2CD5, APEX1, EPCAM, SLC75A1
